Compound: tribenoside
Species: Homo sapiens
Database: DSigDB
Evidence: expression signature from Connectivity Map microarrays

Down in HL60 cells (1):
- ADRB2 (adrenoceptor beta 2)

Up in HL60 cells (14):
AXL, CCL20, IL1B, IL24, KYNU, MICAL2, NR4A2, NR4A3, PDE4B, PHLDA1, PPP1R16B, SH3BP5, THBS1, TMEM158

Up in MCF7 cells (14):
VEGFA, GRB10, SLC7A11, ATF3, OASL, IFIT1, MAFF, CHAC1, DDIT4, IRF9, INHBE, S100A8, RIGI, GDF15

Down in PC3 cells (2):
NUCKS1, MET

Up in PC3 cells (2):
- IFIT1 (interferon induced protein with tetratricopeptide repeats 1)
- CTSZ (cathepsin Z)
